pioglitazone rattus norvegicus gpl1355 17 months gds4019 chdir
Rattus norvegicus, Enrichr library Drug Perturbations from GEO 2014

Study: GDS4019
Set type: genes differentially expressed after treatment with a drug or compound
Resource: http://www.ncbi.nlm.nih.gov/geo/

Up-regulated or higher (38):
AA859902, AA943569, Actb, Actg1, AI575082, BE102340, BF401593, C1qa, C3, C4b, Cd74, Cops6, Ddit4, Dpysl2, Fry, Gapdh, Got2, H3f3b, Klhl2, LOC363306, mt-Co1, mt-Nd1, mt-Nd3, Mycbp2, Ndrg4,
Nedd4, Npc2, Plp1, Pls3, Ppia, Rab3a, RT1-Da, Rt1-ec2, Tpi1, Tpt1, Ubb, Uchl1, Zwint

Down-regulated or lower (57):
1376463_AT, 1392013_AT, AI103622, AI555166, AI555855, Ap2a2, Atp1b2, AW435415, AW526373, BF285731, BI282819, BM384301, Brsk1, Calm1, Camk2a, Coa5, Ddx24, Eif4a2, Fam107a, Foxg1, Gaa, Glo1, Gria3, Grina, Gsto1,
Hba-a2, Hbb-b1, Hmgn2, Cfap20dc, Mobp, Mrfap1, Ndrg2, Nedd8, Nop10, Ociad1, Pcp4, Pdia3, Pgk1, Ppp3ca, Rasgrf1, Rbm39, Prxl2a, Meg3, Rnf44, Rpl13a, Rpl30, Rpl37, Rpl5, Rps12, Rps19,
Rps27a, Septin5, Slc6a17, Ube2k, Vdac3, Wasf1, Ywhag
